Organism: Homo sapiens
Source: CM4AI KOLF21J CRISPRi Gene Perturbation Atlas, Harmonizome

Up-regulated genes (267):
SNAPC4, PRDM13, GPR50, SPI1, FOXS1, GNG8, PAPOLB, PSTPIP1, SLCO2B1, MARCHF4, CIMIP7, GJC2, ADAM7, SIGLEC9, DUSP6, OR6F1, COLEC10, COX7B2, CHRFAM7A, GJA4, NLRP14, CABP7, FAM151A, PPP1R10, KCNU1,
ALG10B, HPDL, NSRP1, CCR10, BTNL8, CENPC, FAM81B, OXT, LOC122526780, FETUB, MB, ZNF609, ZNF292, ST18, LYZL6, BPIFB4, SEL1L, PHF24, CIMIP2C, AMIGO1, RRAD, C2CD4D, DNAJC10, OR2A5, CLUL1,
ADAMTSL2, KLHL33, OR13G1, CFAP107, SFTA2, HHIPL2, VWC2L, NR5A1, GFI1B, GRAMD2A, C10orf67, CROCC2, PON1, SMIM22, RIN1, ANGPTL5, SLC25A45, ZNF461, C2CD4A, PGM5, CSAG3, FOSB, RNF227, GHRH, KCNJ9,
RHAG, FRY, WBP2NL, STX11, LRRC56, ADM5, GFY, CHADL, BPIFC, HHATL, CHGB, KCNH3, SLC40A1, AEN, CASP5, LOX, ZNF226, SLC45A2, PIP5KL1, NME8, CACNA1F, TRPV6, ROBO4, POF1B, C9,
TAF1L, CD48, BEND4, CCDC27, C11orf52, GATB, KCNIP3, ATP5MGL, GLRA3, SSTR5, B3GNT3, GOLGA8H, UNC93A, TDRD10, GBP4, TUBA4B, DEPP1, RALGAPA1, GATA2, SPTSSA, PDZD9, H3C14, HBA2, QPCTL, IRX3,
ADPRM, ALDH3B1, HPCAL4, KLRD1, CX3CL1, PNLDC1, SEC13, PCDHGA4, C20orf144, OCM2, SLC6A3, TEX48, NWD1, CELF3, SLC10A5, PTP4A1, UBXN10, OR6N1, SERPINE3, C2orf78, PTK6, TINF2, ADPRHL1, PRR15, CALML4,
IFIT1B, MARK4, ADGRG7, PTH, KNG1, VPS25, GOLGA6L4, FCGR3B, NOS2, SMPX, DIO1, IL40, TBC1D28, GJA5, FBXO40, GPR75, UNC13C, DUXB, HES2, RDM1, EFCAB12, TMEM235, DRICH1, SCN2A, TRIM37,
FAM167A, PKHD1L1, OR52H1, TMEM275, SYTL4, OSBPL5, NOX3, KCNA1, SLC4A9, PTPN5, ASB4, ODAPH, FGF2, KCNF1, KRTAP13-4, FARS2, TCL1B, NPIPB7, POU3F2, RICTOR, FICD, TNNI3K, AGBL1, FRS3, ARHGAP5,
ELOA2, PF4V1, TLR5, GPR173, CTRB1, NDP, PFKFB1, PDE6A, ZNF772, AOC3, ALOX15B, SGCG, TGM2, WDR97, WNT16, ACTL8, NAIP, HRCT1, FRG2C, MORC2, SPATA12, GPBP1L1, PAX5, TERF2, ITGB3,
CDC20B, FGF4, SLC25A41, GYPB, IDUA, MRC1, PARVG, NAT16, HAMP, GOLGA8R, SOWAHB, UBA6, RGS20, IGFBP3, GRIN2C, SMC1B, CCL5, GNGT2, PROC, DBH, HES3, OPALIN, SLC4A8, MS4A4E, NEURL1,
CUL9, KCNK7, CNPPD1, WFDC8, FBLN7, HLX, CYRIB, FIBIN, SHISA3, SMN1, ZGLP1, DCDC2, REEP6, CTSO, HLA-G, OR2A1, PLEKHG5

Silenced gene: GLCCI1
